CPC006 A375 24H-vorinostat-10.0
Homo sapiens, Enrichr library LINCS L1000 Chem Pert

Set type: genes differentially expressed after treatment with a drug or compound
Resource: https://clue.io/

Up-regulated or higher (220):
TRIM2, GNB5, CA12, ENDOU, GNB1, MPC2, C10orf95, MARS1, NABP1, ZNF586, MCOLN1, NRSN2, PDE3B, CD44, KDM6A, NOTCH1, C2CD3, CCR9, FZD9, DLGAP4, CPNE6, CDC14A, GSC2, SRC, C9ORF38,
EDA, TGOLN2, IPPK, ADAP1, ABR, KCNQ1, H2BC4, ECH1, NPAS2, ANKRA2, ARSD, CHRDL1, SNX6, SRCAP, EP400, MXI1, DCAF6, PAGR1, CDC20, MACROH2A1, ZNF816, RAD50, ITPK1, ALDH3A1, OGFRL1,
PSORS1C2, FRS2, FAM66D, CCDC59, COPS7B, CBFA2T2, DKK3, TMEM230, MTF2, DST, SPP1, ITGB5, ASPH, SLC26A1, CHRND, CACNA1D, CHD8, BZW1, DSG2, LAP3, CREBL2, FUS, TAF5, RFX1, LDAH,
EDEM3, AQP1, BCL7C, ITGB4, SLC25A13, CCDC86, COPS8, CACNB2, DR1, PNP, CAPG, PIN1P1, MTCL2, OAT, FAS, NAXD, BAP1, TLL2, GP6, OPRM1, EI24, TMT1A, DUSP22, MRM1, NR0B2,
ARHGAP28, FAM174C, RRAGA, NFKB2, CDKN2A, GHR, CYP39A1, EPS8L1, COL6A3, CAPN10, UBE2C, APOE, DCTD, BNC2, ZNF83, MACO1, C1QB, HLA-DRA, CREG1, NR4A3, ATP6AP2, AKR1C2, CDK13, GOLGA1, H2AX,
GTF2E2, ITGA10, ADAM17, FRMPD1, HSPH1, LSM14A, NSG2, CCKBR, TCTA, FZD1, ARMC1, ARHGAP12, BATF, BNIP3, C11orf71, VCAM1, TAF9B, EPRS1, HADHA, MELK, CLN5, GK, NPHP4, C1QA, DLGAP1,
LAMB4, KIF2A, CDS2, FBXO42, AOC3, FEZ2, CCND2, ANKRD26, AK2, DECR2, AKAP8L, TFCP2, CACNA1F, PRCP, GOLGB1, FBXL12, CLPX, ENPP1, LIMCH1, CASQ2, FOXC2, DLGAP2, CDC14B, BAX, TAF1A,
AKAP9, KIF18B, LFNG, WWC2, CRISP1, ATXN2L, APBB2, CCND1, COL18A1, ATP2B1, HS2ST1, DYRK2, BTF3P11, CRH, ATP6V0A2, WSB1, HAB1, CIZ1, CLDN18, ARHGAP33, CLTA, ITM2B, COPZ2, ALDH7A1, XK,
L1CAM, CEP104, DICER1, KCTD14, AURKA, STUM, ACOX1, NR0B1, DSTNP2, COL1A1, TCP10L3, EMG1, NEU2, KLHL35, CREM, ATP6V0E1, IGHM, APMAP, KCNF1, ATP6V1D

Down-regulated or lower (280):
FKBP1A, FRMPD4, GATA3, HEATR1, DLD, BNC1, ELF4, NRIP3, DICER1, DDX43, CBX3, AP4S1, CDC16, RADX, RFX5, FGA, GABRR2, TAF6, BCR, ACTB, RAB21, GPATCH3, ACTR2, ADAM5, ACVR1,
BCL2L10, SUGCT, DEPDC5, COA1, ADGRE3, APOC2, ANKRD12, CROCC, CYP1A1, GP2, ASNS, NTRK2, MED13L, FOLH1, DUSP3, APAF1, ATP8B2, JPT2, IFNA14, EPS8, GML, H2AZ2, KDSR, CD47, VPS72,
DCAKD, PRSS23, AKAP9, DENR, ARHGEF40, HNRNPC, CNOT6, FAM163A, ARSB, ANKRD27, HROB, GK, GAPDH, CD6, IFNA16, CCDC92, CD52, GOLGA7, FPGT, CYFIP2, POU4F2, ARHGAP33, HR44, CYB561, BDH2,
COL4A6, PLK1, BABAM2, BTN3A1, AP3S2, CAPN1, COL10A1, ARMC8, CAMK2G, CHAT, UBE3B, TMCO1, FAM149A, CISD1, CTAG2, CRHR2, C2, GHITM, EPRS1, CCL5, RUVBL1, LAGE3, SRC, CDC42EP4, FDPS,
CRIPT, CACNG2, RPN1, NENF, IL1B, BPHL, ARID1A, CES3, AQP7, DNAJC12, FERMT2, GDI2, DEGS1, NDUFS3, ALX3, DCAF7, PTPN1, AASDHPPT, KRAS, GFI1B, CLIC3, CEP83, H2AC8, EYA2, DBN1,
CD84, PUF60, DSCC1, EPHA4, CPSF7, APPBP2, GPATCH1, GRIN1, DDX3X, ZC2HC1C, CLXN, CHD7, BBIP1, SATB1, DDX18, OXCT1, NRXN2, ATP8B4, DNAJC6, AKTIP, PMP22, EAF2, RFNG, TIMM17B, CALML3,
PCM1, MAPKAPK2, GRK3, MYO1F, FEV, H3C8, GNAS, ADCY1, PPID, UTP25, CCZ1, ACTR5, HBB, CCDC85B, GABRG2, CD207, KIFBP, STAT5B, HADHB, COMMD8, RPL23AP7, CCT8L2, GYG2, COPE, EIF4G1,
FAM149B1, RECK, CLCA1, FBXW4P1, ACSBG1, CDH18, BLK, DCAF8, EHBP1, NPAS2, ACTN4, HLA-DMA, COL5A1, BLCAP, ADCY2, DCK, H2BC5, ADAMTS9, LINC00574, JMJD6, FCAR, CDV3, ALMS1, PTPRC, MSH6,
SH3BP5, LINC01565, ARHGAP25, AP2S1, FGFR3, ANK1, GTF2A1, SHB, URI1, POU4F3, ITGB5, LSR, CD247, ANXA3, CACYBP, AMD1, IL1A, MRM2, CYB5B, GNB3, GAA, HOXC4, ATP6V1D, CASP10, DUSP4,
HRC, NOSIP, CDKL5, FUBP1, PEBP1, NPRL3, FGF18, EML3, PSME2, FAM50A, GPX7, BOP1, ELMO1, PIGB, HCN2, CAD, ATP5MJ, ADGRB3, BMP5, KNG1, CSPG5, C2CD2, ATP4B, GLOD4, GMIP,
ADGRE5, DPYSL4, FGFR2, ASAP3, COL11A1, KCNA6, GPR25, COL16A1, CPSF1, CTRL, GOLGA2, PPP2R5D, CACNA1C, TXNL4B, EED, MACF1, ASB1, AMH, CD44, EBP, AKAP6, KCNN2, DDOST, FXYD7, HSPB1,
DAXX, ZNF395, TOP2A, MYL9, BICD2
